Organism: Homo sapiens
Source: Enrichr library LINCS L1000 Chem Pert Consensus Sigs
Set type: genes differentially expressed after treatment with a drug or compound
Resource: https://maayanlab.cloud/sigcom-lincs/#/Download

Up-regulated or higher (247):
ACD, ACO2, ACTG2, ADAMTS1, ADCK2, ADCY3, AGT, AKAP8, ALDH1A2, AMPD3, ANP32B, ANXA4, APLP1, APLP2, APOLD1, ARID5B, ASNS, ASS1, ATF3, ATG3, ATP6AP2, ATP6V0E2, BBOX1, BMP2, BTG3,
C2CD5, CA11, CA12, CA2, CACNB2, CASP1, CASP4, CBS, CCL20, CCNB1IP1, CD1C, CD1E, CD200, CD36, CD99, CDH1, CDH6, CDHR1, CDK14, CDKN2A, CEP57, CEP70, CFB, CFDP1, CFLAR,
CFTR, CHI3L1, CHMP2B, CIAO2B, CLDND1, CLIP2, CLIP3, CNPY3, COBL, COL5A2, COL6A1, COL6A2, COL9A3, COXFA4L2, CPVL, CSNK2A2, CSTA, CXADR, DDR1, DHRS2, DIAPH2, DLD, DNM1L, DUSP2, DUSP22,
EIF2S3, EIF6, EMP3, EMX2, ENPP2, EPHB2, EPPK1, EREG, FAIM, FBXO2, FCGBP, FEZ1, FGFR3, FLNA, FNBP1L, FOXF1, FTO, GALC, GAS1, GATA3, GATM, GJA1, GLIPR1, GNA11, GPA33,
GPM6A, GPR88, GRIA2, GSAP, GSTT1, GTPBP8, HEATR1, HIC2, HIP1, HLA-DMA, HLA-DPB1, HLA-DQB1, HOXB7, HTRA1, ID4, IFITM1, IFITM2, IFITM3, IFT57, IL18, IL1B, IMPA1, IRS2, ITM2C, KCNJ2,
KRT18, KRT19, KRT7, KRT8, KYNU, LGALS3, LIMA1, LIMK2, LOX, LOXL2, LPXN, LRIG1, LRP4, LTBP3, LYPD1, LYST, MAGEA12, MAGEA3, MAGEA6, MAGEB2, MAGI2, MEIS1, MET, MID1, MPZL2,
MUC16, MYOF, NAMPT, NBN, NDUFB2, NDUFC1, NDUFS7, NETO2, NLGN4X, NR4A2, NRCAM, NSF, NSMAF, PAF1, PAX6, PBX3, PCDH17, PDE2A, PDLIM2, PDLIM4, PFDN4, PFKL, PLAGL1, PLBD1, PLEKHM1,
PLOD2, PODXL, POLR2I, PON2, POSTN, PPP1R15A, PRDX2, PTGER4, PUDP, R3HDM4, RAB31, RBM42, REG3A, RNASE6, RND3, RSL24D1, RTN1, S100A10, SCG2, SDC4, SDCBP, SERPINA6, SERPINB2, SERPINI1, SHMT2,
SIK1, SLC1A3, SLC22A5, SLC26A3, SLC2A3, SLC35F2, SLIT2, SLPI, SMARCD3, SNX10, SORBS3, SPAG1, SPINT1, SPOCK2, SPTLC2, SQOR, SUN1, TAF1D, TBCB, TBXA2R, TCIM, TFF1, TGFBI, THBS2, TMEM255A,
TMEM38B, TNC, TNFAIP3, TPPP3, TPSAB1, TPSB2, TRIP6, TSC22D1, TSPAN12, UBA2, UPF3B, UPP1, UQCRB, WDR7, WLS, WWOX, YME1L1, YWHAB, ZBED2, ZBTB20, ZNF318, ZYX

Down-regulated or lower (245):
KLK10 FAM171A1 LDHB MME CIAO3 MAL TRAM2 GABRP APOL3 TSPAN8 CASP10 THBS1 RNASE1 PEG3 UBE2G1 DAPK1 CUX2 HSPA2 IL1R1 PRDX3 UBAP2 ERMP1 PPM1A GSTM3 TREM1
POLE2 UAP1 MAGED1 GSTP1 CALB2 HSD17B2 PFN2 AKR1C1 RFTN1 POLE3 CALCA NQO1 STK10 ALDH8A1 RFX5 POLR1C ALAD DEPTOR DENND1B TMEM165 TBC1D9 IPO13 MIA STIP1 SST
RB1 COL2A1 CADPS2 ARMCX1 NKX3-1 SFRP1 REC8 SAMD9 PKP1 PRKAR2B SLC15A2 BPHL ENSA S100A7 CRABP1 IL32 DCN OAS2 PSME4 SNX7 SEC14L1 HAUS6 ACSM3 CD58 TFF2
STXBP2 OGFRL1 KIF14 CBLB TRIM22 SLAMF7 CLGN UBAP1 VCL PRPF4 COLEC11 PABPC4 SERPINA5 XPO7 G0S2 PLGRKT DLK1 MYBPC1 RAP2A MYBL1 PROM1 PLAC8 EEF1A2 LARP1 FAM114A1
MAPK13 MT1G ARMCX2 DNAJA3 A2M SERPINF1 REEP5 RRAGD RASL11B ANXA10 LHFPL6 SEMA3C MICAL2 CHFR RSAD2 HDGFL3 HGD SLC38A2 MT2A ITGB1BP1 GFPT1 CCDC69 CD74 RBP4 SLC1A1
VAMP1 VSIG4 GPBP1L1 FHOD3 STEAP1 LDB3 AK4 ANXA6 FBP1 ITPR3 TSPYL5 AOC3 FABP4 FBXW11 KRT14 BCAS1 SHB PPP1R13B EIF5A ABCA8 S100A2 QTMAN ENPP1 SLC2A4RG IFNAR1
TUBB6 CHRDL1 TIMP1 PCYOX1 GALNT3 TMEM223 HELLS LUM PCCB EPHX1 MC4R DIO1 HSP90AA1 TOR1A EFCAB14 SLC26A2 KLK11 IFI27 POPDC3 TSLIG3A ERVMER34-1 MGP AKR1C2 CKS2 VTCN1
NCK1 PEX11B TBC1D4 ISG15 KLHL21 ANO1 LRRN3 MIA3 MAMLD1 IFI6 TXNIP CYB5A KRT5 TNS1 PAGE4 LAP3 BUB3 TUBB2A ABCC5 DPYSL3 TXNDC9 AMIGO2 TERT CYB561 ARMCX6
DIP2C ADI1 NEFH MAP2K5 SLC25A20 CAPN3 ID1 PLXNC1 PPP2R3C RAB29 LRP8 MT1X CMPK1 RIOK3 MATN2 MT1HL1 EIF5 ICA1 MALL AKR1C3 CCP110 PTGIS DNAJA1 ENO3 PRKAG2
NPY MLXIP STIL MERTK PRG2 PSIP1 ENPP4 KAZN RFC3 ADRA2A ZC3HAV1 SPATS2L SYNM SPRR3 HSD11B1 DTL CD38 LMO3 TRIM24 MSMB

Gene set: Naltriben-Mesylate
